Gene set: PDK2 knockdown 96h HA1E
Species: Homo sapiens
Database: Enrichr library L1000 Kinase and GPCR Perturbations
Set type: genes differentially expressed after knockdown, knockout, mutation or overexpression of the named gene
Resource: https://clue.io/

Up-regulated or higher (300):
ADAM18, ADAM7, ADAM8, ADORA1, ADPRM, AFG2B, AHNAK, AK4, AKAP7, ALLC, ANGEL2, ANP32E, AP4E1, ARL5A, ARMCX3, ARPC5, ASAP1, ASNSD1, ASTN2, ATP8B3, BEST1, BEX4, BRAP, BRDT, CADM3,
CATSPERB, CATSPERG, CCDC198, CCT6A, CCT7, CD53, CDC6, CDIP1, CDK5RAP1, CENPA, CHD2, CHRNA6, CILK1, COG2, CPA1, CPN1, CRACDL, CRISP1, CRYBA1, CRYGB, CSN1S1, CSTA, CTPS2, CUX2, DEFB126,
DHX16, DIAPH3, DIMT1, DNAJB9, DNAJC15, DTNA, DYRK1A, DYRK3, EDC3, EEA1, EGF, EIF2B5, EIF2S1, EIF4EBP1, EMSY, EPCIP, ERP44, ETV6, EXOSC4, FAHD2A, FAM106A, FAM13C, FAM204A, FAM222B, FAM53C,
FEM1B, FOS, FOXD3, FRYL, FSCN1, FYN, FZD7, GABRQ, GADD45A, GALR1, GART, GAS1, GJA9, GLUD2, GMEB2, GOLGA5, GP6, GPR135, GPR25, GPR45, GPR75, GPX5, GRIK3, H2BC11, HARS2,
HCRTR1, HES2, HLA-A, HOOK2, HOXB5, HOXB6, HS3ST3B1, HSP90AA1, IBTK, IDI2-AS1, IER5, IGFBP3, IL1RAPL1, INPP5B, INSL6, IRS4, ITGB1, KCNJ12, KCTD7, KHDC4, KHNYN, KIAA0087, KIAA0232, KIAA0586, KLF10,
KLHL21, KLHL35, KRTAP4-7, L3MBTL1, LAS1L, LASP1, LDHAL6B, LIN28A, LINC00260, LINC00588, LINC00837, LINS1, LIPF, LMTK1, LOC100130331, LOC441204, LOC57399, LPL, LY6G6E, MAGEA6, MAMLD1, MAN2A2, MAP1LC3B, MC5R, MCF2,
MFAP1, MINAR1, MLNR, MOG, MORC1, MRPS11, MSH4, MTAP, MYEF2, MYH15, NDST1, NKRF, NKTR, NLE1, NMRK2, NOP14-AS1, NPBWR2, NPR1, NR0B1, NR1H4, NRBF2, NTN1, NUP50, OSER1, OTOF,
P2RX3, P2RY10, PAICS, PARVB, PCDHB6, PCDHGA9, PEF1, PEX16, PFKP, PHF24, PIK3R3, PIK3R4, PIP, PITRM1, PIWIL2, PLAAT1, PLOD3, PLP1, POLG, POLR3E, POLR3K, POU6F2, PPP4R3B, PRDX2, PRKAA2,
PRKAG2, PRKY, PROS1, PSG1, PTEN, RAB14, RASSF1, RC3H2, RFK, RNF111, RNF17, RP2, RPE65, RPL6, RPP30, RPS2P45, S100B, SBNO1, SCN11A, SCN7A, SEC61A2, SERINC1, SFRP5, SIM1, SLC19A2,
SLC25A31, SLC44A1, SLC4A1AP, SLC5A1, SLC5A4, SLC6A11, SMCHD1, SNX17, SNX19, SOCS7, SORBS2, SOX1, SOX30, SPACA1, SPAG11B, SPATA1, SPG11, SPOP, SPTBN5, SPTLC2, SSUH2, SSX5, STEAP4, STRN3, SYNC,
SYNGR3, SYNJ1, TAF4, TAF7L, TAS2R9, TBC1D19, TBX19, TMED7, TNP2, TOX3, TRAF4, TRBC2, TRIM16, TRIM24, TRIP4, TRPC5, TRPM3, TSPAN2, TSSK1B, TTLL5, TXNRD3, UBAP2, UBE2D2, USP46, VIPAS39,
WAPL, WDR25, WDR43, XYLB, YBX1, ZBTB1, ZC3H7A, ZCCHC4, ZFAND3, ZFP69B, ZFTA, ZFY, ZFYVE26, ZMAT5, ZNF221, ZNF234, ZNF287, ZNF334, ZNF440, ZNF442, ZNF516, ZNF675, ZNF8, ZNRD2, ZXDC

Down-regulated or lower (300):
ABI2, ACADVL, ACAT2, ACOT13, ACP5, ADAM20, ADAMTS6, ADAP2, ADARB1, ADCYAP1R1, ALG12, ALX4, AMELY, ANKRD11, AOC4P, APBA1, APOL5, AQP6, ARHGAP35, ARHGEF16, ARMC7, ARSB, ARSD, ASIC4, ATAD3A,
ATP2B2, B4GALT7, BCAS4, BCL2, BCL9, BDKRB2, BLTP2, BMP4, BMP8B, BTD, BTN2A3P, BTRC, C14orf93, C1QL1, C2CD5, CACNG1, CACNG2, CD1A, CD2BP2, CD40, CD40LG, CD58, CD8B, CDC20, CDK3,
CDKN2A-AS1, CFAP410, CHRD, CHRNB3, CHRNE, CIZ1, CLSTN3, CNGA1, CNNM3, COG4, COLQ, CPED1, CPNE7, CROCC, CROCCP3, CRTAC1, CRYBB3, CRYGA, CTF1, CUBN, CUL7, CYP4A22, CYP7B1, DDX3X, DENND6B,
DGCR5, DHFR, DHRS12, DLEC1, DNAJA4, DNAJB12, DNAJB14, DNAJC16, DNPH1, DOHH, DOLPP1, DRD1, DYRK1B, DZIP3, EEF1AKMT2, ENG, EPN1, EPYC, ERC2-IT1, FAM184A, FAM66D, FAM89B, FGF6, FIS1, FLJ20712,
FLRT1, FMO6P, FNDC8, FOLR2, FOXE3, FOXP3, FTCD, GABRG3, GCAT, GCGR, GHRH, GIPR, GJA1, GJB4, GLP1R, GMEB1, GNAI2, GNB1L, GNG13, GOLGA8G, GPR63, GPX7, GRIN2A, GRM4, GRM5,
GTF2F1, H2AC4, HAB1, HBD, HCN2, HOXB3, HPSE2, HSD17B8, HTR1B, HTR1D, HTR3B, HTR4, HTR6, IBA57, IDS, IFNAR2, IL7, IMPG2, INTS3, IQSEC2, JPT2, KCNA6, KCNC3, KCNC4, KCNMB2,
KCNQ1DN, KIAA0513, KIFC1, KIR2DL3, KIR3DL3, KIT, KLF1, KLHL1, KRT32, KSR1, LAX1, LENEP, LGALS13, LILRB3, LIM2, LINC01565, LOC284244, LOC729164, LOC79999, LOC80054, LRCH1, LYPLA2P1, MARCHF1, MARCHF6, MCM9,
MCPH1, MED20, MEP1B, MFN2, MMP25, MMP7, MRM3, MRPS10, MTHFR, MTMR8, MTSS2, MUC1, MVP, MXD1, MYO3A, MYO9A, NCAPH2, NHLH1, NME7, NOS2, NPPA, NRF1, NUDCD3, NUP160, OPA1,
OSBPL10, PAOX, PATZ1, PAX1, PDCD1, PEA15, PEG10, PER1, PFKFB1, PHAF1, PHF20L1, PHF8, PHLDB1, PIDD1, PLXDC1, POMC, PPARD, PPIC, PPME1, PPP1R37, PPP2R3A, PRKRA, PSPN, PTGER1, PTPRA,
RAB3A, RAB3GAP1, RALYL, RAP1GAP, RBBP9, RECQL4, RGS14, RPL5, RPS6, RRN3P1, RUFY1, RUFY3, RXRB, SCGB2A1, SCN1B, SCN2B, SDK2, SEMA3A, SEMA4G, SHPK, SIL1, SIRT5, SLC18A1, SLC22A13, SLC34A1,
SLC39A1, SLC5A3, SLC6A7, SMAD6, SMPD3, SNRNP70, SOX5, SPDEF, SPTBN4, SSTR3, STAU2, STK11, STX4, SYN3, SZRD1, TACR3, TAF6L, TAS2R4, TAS2R8, TBX4, TBX5, TBXAS1, TENT4A, TGM2, THRB,
TMEM127, TMEM209, TMEM80, TNPO2, TPMT, TPRA1, TPSD1, TRAPPC9, TRD, TRIM46, TSPY1, TSSC4, UNC93B1, VAMP4, WHR1, WRN, YY2, ZIC4, ZNF205, ZNF212, ZNF335, ZNF35, ZNF688, ZNF747, ZNF76
